Competition-Based Drug Compound Addiction GSE100678 1
Mus musculus, Enrichr library RNAseq Automatic GEO Signatures Mouse

Study: GSE100678
Set type: genes differentially expressed between conditions of a GEO RNA-seq study

Up-regulated or higher (250):
5031439G07Rik, Abca1, Abhd2, Abhd4, Acadm, Acsl1, Ada, Anapc7, Antxr2, Ap1b1, Arhgap21, Arhgap28, Arhgef40, Arid4a, Atg101, Atmin, Atosa, Atp6v1d, B4galt1, Bahd1, Bbc3, BC022687, Bcl2l11, Bcl9l, Borcs6,
Brpf1, Btbd10, C2cd2l, Calcoco1, Caprin2, Card6, Casp6, Ccdc117, Ccdc186, Ccdc32, Ccng1, Ccng2, Cdca5, Cdk19, Cdk2ap2, Cep170b, Cercam, Cgrrf1, Chd6, Cirsr, Clasp2, Cnppd1, Coprs, Crnkl1, Crot,
CYHR1, Dbt, Dennd5a, Dlgap4, Dlgap5, Dok4, E2f2, E2f7, Eda2r, Ehbp1, Erbb3, Erbin, Etfdh, Etv5, Fam117b, Fam193a, Fam234a, Fbrsl1, Fbxl20, Fgd6, Frat2, Frmd8, Galnt3, Glipr1, Glrx,
Grk5, Gtpbp1, Gtse1, Hbp1, Hdac5, Heca, Helz, Hsd17b11, Hyls1, Idh1, Ift46, Ift57, Ikbip, Ing1, Ints12, Iqgap2, Iqgap3, Irak3, Irgq, Itpkb, Itsn1, Jarid2, Katnip, Kdm3b, Klc4,
Klhl24, Klhl25, L3mbtl3, Lasp1, Lbh, Lgmn, Lmtk2, Lpin1, Lzic, Magi3, Map1lc3b, Map3k1, Map3k6, Map7d1, Mapkapk3, Mavs, Mbtd1, Mex3a, Mfge8, Miga1, Mims2, Mindy2, Mgat1, Mxd4, Myct1,
N4bp2l1, Nanos1, Narf, Nckap5l, Ncoa1, Nedd4l, Nemp1, Nfatc2ip, Noct, Osbp, Otud5, Paip2, Paqr7, Parg, Parp16, Pcnx1, Pcyox1, Pdcd4, Pdp1, Phf8, Pias3, Pif1, Pik3cb, Pik3cg, Pink1,
Pip4k2c, Plekhg2, Plekhm1, Plekho1, Ppp2r5d, Ppp2r5e, Ppp4r1, Prcp, Prkci, Prkd2, Proser1, Psme3ip1, Ranbp9, Rb1, Rb1cc1, Rbl2, Rbm4, Rdh10, Rere, Rest, Ric1, Rnf167, Rnf169, Rnf19a, Sde2,
Sec14l2, Sec22c, Serinc5, Sap130, Sgpl1, Ski, Slc15a4, Slc25a44, Slc31a1, Slc35d1, Slc35e1, Slc38a6, Slc39a6, Slc39a9, Slc66a2, Smad3, Smpd4, Sntb2, Snx25, Sos2, Spata2, Specc1, Ssx2ip, Stau1, Stim1,
Stk4, Stox1, Supt4a, Tapt1, Tax1bp3, Tbc1d15, Tbc1d2, Tbc1d20, Tbc1d22b, Tcn2, Tcp11l2, Terf2ip, Tesk1, Tgoln1, Tmem131, Tmem43, Tmem50b, Tmub2, Tob1, Top3a, Trim16, Trim24, Trim36, Trim41, Trim7,
Triobp, Trp53inp1, Trp53inp2, Tspyl1, Ttyh3, Tubb6, Txndc16, Txnl4b, Tyro3, Ube2h, Ugdh, Ugp2, Ulk1, Unc119b, Upp1, Vcl, Vps18, Zbtb2, Zdhhc20, Zdhhc7, Zfp395, Zfp410, Zfp654, Zfyve1, Zhx1

Down-regulated or lower (250):
Abce1, Actb, Actg1, Actr3, Adgrg1, Adsl, Aebp2, Aimp1, Alg6, Anp32b, Ap2b1, Arcn1, Asnsd1, Asph, Atf1, Atf4, BC003965, BC005537, Bcap29, Bin2, Bmp2k, Brd7, C1d, Cacybp, Camkk2,
Carm1, Cbfa2t3, Cbx1, Ccnd2, Cct4, Cct7, Cdca7, Cep20, Champ1, Chchd4, Chd1l, Cish, Cmtm7, Cnbp, Coa5, Cops7a, Coq2, Cpne2, Cpped1, Csk, Csnk2a1, Cstf2, Ctps1, Dars1, Ddx17,
Ddx21, Ddx23, Ddx3x, Def8, Dek, Dhx15, Dhx9, Dkc1, Dnajc2, Dok2, Dusp11, Dynll2, Eif2b3, Eif2s2, Eif3a, Eif4a1, Eif4g2, Eif4h, Eif5, Emilin2, Ewsr1, Exosc7, Fam133b, Fam3c, Fbxo9,
Fgf23, Foxk2, Fsaf1, Fyttd1, Ganab, Gfpt1, Gnl3, Gnl3l, Gosr2, Gtf2i, H1f0, Hdhd2, Herc4, Hibadh, Hivep3, Hmga1b, Hnrnpa3, Hnrnpc, Hnrnpr, Hnrnpu, Hnrnpul2, Hsp90aa1, Hspa4, Hspa9, Hspd1,
Ifrd1, Ifrd2, Imp4, Inip, Rif1, Ipo4, Ipo7, Itgb3, Kpna3, Lbr, Lyl1, Mars1, Mat2a, Mcm6, Mettl16, Mlec, Mrpl17, Mrpl36, Mrps18b, Mta2, Mtap, Muc13, Mybbp1a, Ncln, Ndc1,
Drg1, Ndrg3, Nek6, Nfe2, Nrf1, Nfkb1, Noc2l, Nol10, Myc, Nolc1, Nop16, Nop56, Nop58, Nsun2, Nucleolin, Nup133, Nup205, Nup210, Nup62, Otud4, Papola, Pbrm1, Pcbp1, Pds5b, Pitpnb,
Polr1b, Pprc1, Prelid3b, Prkar2b, Prmt7, Prrc2a, Psma1, Psmd1, Psmd7, Psmg1, Ptcd2, Ptges3, R3hdm1, Rab14, Rabggtb, Rad23b, Ran, Rap1gds1, Rars2, Rbm17, Rbmxl1, Rer1, Rhbdd2, Riox2, Rpn1,
Rpp14, Rrm1, Samsn1, Selenot, Sepsecs, Septin2, Set, Setd5, Sf3b3, Sfxn1, Skic3, Slc20a2, Slc25a11, Slc39a10, Slc7a1, Smarcc1, Smc5, Smchd1, Smu1, Snap47, Snx5, Spns2, Srm, Srsf1, Srsf2,
Srsf6, Ssr1, St3gal1, St3gal4, Sumf2, Syncrip, Tab2, Tent2, Tgfb1, Thada, Tipin, Tlr12, Tm7sf3, Tmem185b, Tnfaip8, Top2a, Trim44, Tspan32, Tspan4, Ttc3, Ttll4, Tuba4a, Tuba8, Txnl1, Uba2,
Ubap2l, Ubash3a, Ube2k, Uck2, Uri1, Usp14, Usp4, Vamp8, Vasp, Vdac2, Vps72, Vti1b, Wdr11, Wdr12, Wdr43, Wdr5, Wdr75, Yars1, Ywhag, Ywhah, Zdhhc3, Zdhhc5, Zfyve16, Zranb2, Zyg11b
